Organism: Mus musculus
Source: Enrichr library Gene Perturbations from GEO
Set type: genes differentially expressed after knockdown, knockout, mutation or overexpression of the named gene
Resource: http://www.ncbi.nlm.nih.gov/geo/

Up-regulated or higher (285):
2210409E12Rik, Actg1, Actn4, Agpat4, Akr1a1, Amn, Anxa2, Anxa5, Ap2m1, Ap2s1, Apoe, Arf1, Arih2, Arpc1b, Arpc2, Asah1, Asns, Atp1a1, Atp1b3, Atp5f1d, Atp5mc3, Atp5pd, Atp6ap2, Atp6v0c, Atp6v0d1,
Atp6v1a, Basp1, BC094435, Bcap31, Bloc1s2, Bsg, Calm1, Calr, Calu, Capns1, Capza1, Ccn2, Ccnd3, Ccng1, Cd81, Cd9, Cdipt, Cfdp1, Ciao2a, Ckap4, Clic1, Clic4, Cltc, Clu, Cnih1,
Col4a1, Col4a2, Colgalt1, Commd3, Copb2, Cox4i1, Cox5a, Cox5b, Cox6a1, Cox6b1, Crtap, Csnk2b, Csrp1, Cst3, Cstb, Ctnna1, Ctsd, Ctsl, Ctsz, Cubn, Cyc1, Dad1, Ddb1, Ddost, Dhx16,
Dnajb11, Dnmt3l, Dram1, Dusp6, Eif2s2, Eif3i, Eif3k, Elob, Erdr1x, Erp29, F2r, F630007L15Rik, Fabp3, Fbxo15, Fkbp9, Fmr1nb, Folr1, Ftl1, Gab1, Gabarapl2, Galk1, Gcsh, Get3, Ggta1, Gja1,
Gjb3, Gjb5, Glipr1, Glipr2, Glud1, Glul, Gm10269, Gm13363, Gm5526, Gnb2, Gorasp2, Gpx1, Gpx2, Gpx3, H19, H2ac23, Hdac6, Hexa, Hsp90b1, Hspa5, Hspb1, Htra1, Id1, Idh1, Ifi30,
Itm2b, Kars1, Kdelr1, Kdelr2, Kdelr3, Khdc3, Klf5, Krt18, Krt8, Krtcap2, Lama1, Lamb1, Lamc1, Lamp1, Laptm4a, Lgals1, Lgmn, Lonrf1, Lrpap1, Lrrc59, Ly6a, Ly6e, Manf, MARC2, Marcks,
Marcksl1, Mcfd2, Mdk, Mesd, Mpzl2, Mrfap1, Psap, Mtm1, Myh9, Myl6, Nckap1, Ndufa13, Ndufb6, Niban2, Npl, Oaz1, Odc1, P4ha1, P4ha2, P4hb, Pabpc1, Pacsin2, Pdia3, Phlda1, Plaur,
Plin2, Plod2, Plscr1, Pmvk, Podxl, Polr2c, Ppib, Ppp1ca, Pros1, Prr13, Ptgr1, Ptp4a2, Pttg1, Rac1, Rcn1, Rcn3, Reep5, Rell1, Rhox5, Romo1, Rpl13, Rpl17, Rpl18, Rpl18a, Rpl27a,
Rpl28, Rpl31-ps17, Rpl35a, Rpl36al, Rpl38, Rpl8, Rpl9, Rplp1, Rplp2, Rpn1, Rpn2, Rps10, Rps15, Rps15a, Rps16-ps2, Rps2, Rps24, Rps27a, Rps27l, Rps28, Rps29, Rpsa, Rras2, Rrm2, S100a10,
S100a11, S100a6, Saraf, Sat1, Scd2, Sdc4, Sec61a1, Sec61g, Selenoh, Serpinb6a, Serpine2, Serping1, Serpinh1, Shisa5, Slc25a20, Slc25a4, Slc2a3, Slc35g1, Slc7a1, Slc7a5, Slc7a6, Snx2, Snx3, Sparc, Spcs1,
Spint1, Sra1, Srgn, Srp72, Ssr3, Tbrg1, Tceal9, Tfpi, Thbs1, Timp1, Tjp1, Tmco1, Tmed2, Tmed9, Tmsb10, Tomm6, Tpm4, Tpt1, Trp53inp1, Tsc22d1, Txndc12, Ubald2, Uba52, Ubxn1, Uqcrc1,
Urah, Vamp8, Vcp, Vdac1, Vkorc1, Vps28, Xlr3b, Xpnpep1, Ybx1, Ywhae

Down-regulated or lower (315):
Gm13430 Fam169a Lrrc34 Sgk1 Cnbp Manba Pdap1 Rps6ka6 Usp28 Bnip3 Zfp600 Ran Rbm45 Ooep Pfdn6 Snrpe Eras LOC100504949 Calm2 Nipsnap1 Pbdc1 Rps5 Sub1 Snrpf Epcam
Stmn2 Rpa1 Erh Psmb6 Nap1l1 Tubb2b Rpl32 Skp1 Cct6a Mcl1 Kpna2 Nr0b1 Gm6793 Msh6 Snhg6 Mrpl51 Dek Polr1c Gpi1 Rpl35 Pdk1 L1td1 Tuba1b Fkbp3 Dppa4
Qdpr Fcf1 Phb2 Eno1b Hmgb2 Tfdp1 Cacybp Paip2 Rps12-ps24 Igfbp2 Lefty1 Hmces Snhg1 Psat1 Slc7a3 Gm3373 Dkc1 Timm8a1 Cks2 Gm2223 Zic3 Kdm1a Srsf3 Apex1 Psma4
Cox7a2 Tpi1 H3f5 Bex1 Pclaf Cyb5a Nudc Gm6788 Mrpl42 Paics Hspe1 Dpy30 Sox2 Slc2a1 Haus1 Senp3 Ywhaq Ubb-ps Polr2k Pnp2 Nup88 Kdm3a Anp32b Tipin Apoa2
Srsf6 Ash2l Chchd10 Pkm Gsta4 Clns1a LOC100503055 Lbr Birc5 Hsp90aa1 Eif3e Bms1 Srsf1 Eif2s1 Csrp2 Tcfl5 Slc25a5 Rnf145 Pgk1 Ppa1 Bccip Gm2710 Phgdh Hnrnpf Mcm7
Phc1 Gm19579 C1qbp Fkbp4 Ctbp2 Nsun2 Nucleolin Hax1 Vbp1 Gtsf1l Gm10335 Pfdn4 Akap12 Hmga1b Sap30 LOC100047604 Rps27rt Zfp42 Cripto Psip1 Rps4l Rpl23a Vdac2 Ube2c Pebp1
Ifitm3 GM20253 Tdp2 Emg1 Gapdh Hnrnpa2b1 Pin1 Psma2 Tet1 Mad2l1 Ubr7 Akr1b1 Snrpn Mrps24 Nop58 Ldha Socs3 Tdrd12 Eif1ax Ahcy H2az1 Rpl22l1 Wdr74 Ube2s Aldoa
Cdc20 Bax Eef1e1 Srsf7 H3f3a Gm5643 Ptma Sdhb Cdk2ap1 G2e3 Tdh Set Nedd4 Cct5 Etv5 Rpl36a Gm2897 Pno1 Mif Rpgrip1 Rpl6 Snx5 Psma5 Gstp1 Gm10709
Tgif1 Srm Ccnb1 Psma7 Sfpq Rars1 Ube2d3 Gng3 Hmgn1 Zfp960 Rpa3 Ubr5 Eif4a1 Rpl11 Rbm3 Ajuba Tmsb4x Gm16374 Haus4 Dis3 Klf2 Ifitm2 Park7 Sarnp Gnl3
Rbis Pgam1 Tcea1 Ppid Dars1 Npm1 Hmgb1 Znf41-ps Prdx1 1810009A15Rik Gpx4 Stmn1 Skil Sumo1 Phlda2 Gars1 Fam162a Dppa3 Snu13 Sinhcaf Nhp2 LOC100503721 Mcm6 Zfp532 Hirip3
Naca Uba2 AU020206 Sars1 Jarid2 Pabpn1 Tfrc Pdcd5 Tex10 Fth1 Btf3 Nanog Zfp982 Fbxo5 Rcc2 Ldhb Sfr1 Zfp979 Arln Trh Nasp Pcna Twf2 Hdac1 Upp1
Atp5f1a Rps26 Ifitm1 Tuba1a Hnrnpab Klhl13 Trim28 Cse1l Stip1 Hnrnpa1 Mcm4 Hnrnpu Rpl37a Prps1 Ppia Dctpp1 Snrpd2 Dhx15 Uchl4 Serbp1 Ndufv3 Enah Emb Cct3 Bex4
Calml4 Cct2 Peg3 Anp32e Nop10 Ranbp1 Nt5dc2 Prmt1 Sumo3 Sumo2 Hat1 Gldc Rfc5 Lars1 Rpl23

Gene set: Socs3 DELETION mouse GSE2202 sample 107
Study: GSE2202
